Organism: Homo sapiens
Source: Harmonizome dataset LINCS L1000 CMAP Signatures of Differentially Expressed Genes for Small Molecules
Set type: small molecule perturbation
Association: gene-small molecule associations by differential expression of gene following small molecule perturbation
Measurement: gene expression by L1000 assay

Increased expression (94):
- 1060P11.3
- A2M (alpha-2-macroglobulin)
- AARS1 (alanyl-tRNA synthetase 1)
- ADM (adrenomedullin)
- ANGPTL4 (angiopoietin like 4)
- ASNS (asparagine synthetase (glutamine-hydrolyzing))
- ATF3 (activating transcription factor 3)
- BTG3 (BTG anti-proliferation factor 3)
- CA2 (carbonic anhydrase 2)
- CAST (calpastatin)
- CBS (cystathionine beta-synthase)
- CEACAM7 (CEA cell adhesion molecule 7)
- CEMIP (cell migration inducing hyaluronidase 1)
- CHAC1 (ChaC glutathione specific gamma-glutamylcyclotransferase 1)
- CHN1 (chimerin 1)
- COXFA4L2 (cytochrome c oxidase hypoxia associated subunit FA4L2)
- CXCL9 (C-X-C motif chemokine ligand 9)
- DDIT4 (DNA damage inducible transcript 4)
- DEPP1 (DEPP autophagy regulator 1)
- DHRS2 (dehydrogenase/reductase 2)
- DSP (desmoplakin)
- EFNA1 (ephrin A1)
- EGLN3 (egl-9 family hypoxia inducible factor 3)
- EIF1 (eukaryotic translation initiation factor 1)
- ENO1 (enolase 1)
- ENO2 (enolase 2)
- ENPP2 (ectonucleotide pyrophosphatase/phosphodiesterase 2)
- ETHE1 (ETHE1 persulfide dioxygenase)
- F11R (F11 receptor)
- GADD45A (growth arrest and DNA damage inducible alpha)
- GAS6 (growth arrest specific 6)
- GDI1 (GDP dissociation inhibitor 1)
- GJA1 (gap junction protein alpha 1)
- GLS (glutaminase)
- GPM6A (glycoprotein M6A)
- GRB7 (growth factor receptor bound protein 7)
- GREM1 (gremlin 1, DAN family BMP antagonist)
- GSDMB (gasdermin B)
- GTPBP2 (GTP binding protein 2)
- HILPDA (hypoxia inducible lipid droplet associated)
- HLA-DQA1 (major histocompatibility complex, class II, DQ alpha 1)
- HMOX1 (heme oxygenase 1)
- HOXB2 (homeobox B2)
- IGL (immunoglobulin lambda locus)
- ITM2C (integral membrane protein 2C)
- KLF5 (KLF transcription factor 5)
- KRT17 (keratin 17)
- KRT6A (keratin 6A)
- KRT8 (keratin 8)
- LGALS4 (galectin 4)
- LYPD3 (LY6/PLAUR domain containing 3)
- MAN1A1 (mannosidase alpha class 1A member 1)
- MAP7 (microtubule associated protein 7)
- MARS1 (methionyl-tRNA synthetase 1)
- MFAP5 (microfibril associated protein 5)
- MKNK1 (MAPK interacting serine/threonine kinase 1)
- MTSS1 (MTSS I-BAR domain containing 1)
- MYO1D (myosin ID)
- NDRG1 (N-myc downstream regulated 1)
- NEAT1 (nuclear paraspeckle assembly transcript 1)
- NEFL (neurofilament light chain)
- NUPR1 (nuclear protein 1, transcriptional regulator)
- P4HA1 (prolyl 4-hydroxylase subunit alpha 1)
- PCK1 (phosphoenolpyruvate carboxykinase 1)
- PCK2 (phosphoenolpyruvate carboxykinase 2, mitochondrial)
- PDE4DIP (phosphodiesterase 4D interacting protein)
- PEA15 (proliferation and apoptosis adaptor protein 15)
- PERP (p53 apoptosis effector related to PMP22)
- PFKL (phosphofructokinase, liver type)
- PFKP (phosphofructokinase, platelet)
- PHGDH (phosphoglycerate dehydrogenase)
- PIM1 (Pim-1 proto-oncogene, serine/threonine kinase)
- PLOD2 (procollagen-lysine,2-oxoglutarate 5-dioxygenase 2)
- RAPGEF5 (Rap guanine nucleotide exchange factor 5)
- ROCK2 (Rho associated coiled-coil containing protein kinase 2)
- S100A14 (S100 calcium binding protein A14)
- SCG5 (secretogranin V)
- SELENOP (selenoprotein P)
- SERPINI1 (serpin family I member 1)
- SFTPB (surfactant protein B)
- SHC1 (SHC adaptor protein 1)
- SHMT2 (serine hydroxymethyltransferase 2)
- SLC16A3 (solute carrier family 16 member 3)
- SLC25A1 (solute carrier family 25 member 1)
- SLC2A1 (solute carrier family 2 member 1)
- SLC38A1 (solute carrier family 38 member 1)
- SLC6A8 (solute carrier family 6 member 8)
- SLC7A11 (solute carrier family 7 member 11)
- TRIB3 (tribbles pseudokinase 3)
- TUFT1 (tuftelin 1)
- UBQLN2 (ubiquilin 2)
- VCAM1 (vascular cell adhesion molecule 1)
- VEGFA (vascular endothelial growth factor A)
- ZNF395 (zinc finger protein 395)

Decreased expression (85):
- ABCA8 (ATP binding cassette subfamily A member 8)
- ALDH1A1 (aldehyde dehydrogenase 1 family member A1)
- ALDH1A3 (aldehyde dehydrogenase 1 family member A3)
- ANXA3 (annexin A3)
- ARHGDIB (Rho GDP dissociation inhibitor beta)
- ARMCX2 (armadillo repeat containing X-linked 2)
- ASCL1 (achaete-scute family bHLH transcription factor 1)
- AZGP1 (alpha-2-glycoprotein 1, zinc-binding)
- BCL2A1 (BCL2 related protein A1)
- CCL4 (C-C motif chemokine ligand 4)
- CCNA2 (cyclin A2)
- CD93 (CD93 molecule)
- CEACAM6 (CEA cell adhesion molecule 6)
- CFI (complement factor I)
- CHRDL1 (chordin like 1)
- CKS2 (CDC28 protein kinase regulatory subunit 2)
- COQ2 (coenzyme Q2, polyprenyltransferase)
- CPD (carboxypeptidase D)
- CTSG (cathepsin G)
- CXCL1 (C-X-C motif chemokine ligand 1)
- CXCL8 (C-X-C motif chemokine ligand 8)
- CYBA (cytochrome b-245 alpha chain)
- CYP1B1 (cytochrome P450 family 1 subfamily B member 1)
- CYTL1 (cytokine like 1)
- DDX10 (DEAD-box helicase 10)
- DEFB1 (defensin beta 1)
- EIF5 (eukaryotic translation initiation factor 5)
- EIF5A (eukaryotic translation initiation factor 5A)
- ETV1 (ETS variant transcription factor 1)
- G0S2 (G0/G1 switch 2)
- GLIPR1 (GLI pathogenesis related 1)
- GOLM1 (golgi membrane protein 1)
- GSTZ1 (glutathione S-transferase zeta 1)
- GULP1 (GULP PTB domain containing engulfment adaptor 1)
- HCAR3 (hydroxycarboxylic acid receptor 3)
- HES1 (hes family bHLH transcription factor 1)
- HGF (hepatocyte growth factor)
- HNRNPH1 (heterogeneous nuclear ribonucleoprotein H1)
- HS3ST1 (heparan sulfate-glucosamine 3-sulfotransferase 1)
- HSPB8 (heat shock protein family B (small) member 8)
- IGFBP4 (insulin like growth factor binding protein 4)
- IGFBP7 (insulin like growth factor binding protein 7)
- IL1B (interleukin 1 beta)
- IL1RN (interleukin 1 receptor antagonist)
- KAZN (kazrin, periplakin interacting protein)
- KCTD12 (potassium channel tetramerization domain containing 12)
- LAMB1 (laminin subunit beta 1)
- LCN2 (lipocalin 2)
- LTF (lactotransferrin)
- MAFB (MAF bZIP transcription factor B)
- MID1 (midline 1)
- MMP7 (matrix metallopeptidase 7)
- NAMPT (nicotinamide phosphoribosyltransferase)
- NAT1 (N-acetyltransferase 1)
- NKX3-1 (NK3 homeobox 1)
- OLFM4 (olfactomedin 4)
- PALMD (palmdelphin)
- PDZD8 (PDZ domain containing 8)
- PHLDA1 (pleckstrin homology like domain family A member 1)
- PLAC8 (placenta associated 8)
- PLBD1 (phospholipase B domain containing 1)
- POLR2I (RNA polymerase II subunit I)
- PRKAR2B (protein kinase cAMP-dependent type II regulatory subunit beta)
- RAB11FIP1 (RAB11 family interacting protein 1)
- RPL27A (ribosomal protein L27a)
- RPS11 (ribosomal protein S11)
- SLC26A2 (solute carrier family 26 member 2)
- SORD (sorbitol dehydrogenase)
- SORL1 (sortilin related receptor 1)
- SRGN (serglycin)
- STEAP3 (STEAP3 metalloreductase)
- TACSTD2 (tumor associated calcium signal transducer 2)
- TARP (TCR gamma alternate reading frame protein)
- TGFBR2 (transforming growth factor beta receptor 2)
- THBS4 (thrombospondin 4)
- TMEM100 (transmembrane protein 100)
- TMX4 (thioredoxin related transmembrane protein 4)
- TNF (tumor necrosis factor)
- TREM1 (triggering receptor expressed on myeloid cells 1)
- TRIM24 (tripartite motif containing 24)
- TSPAN8 (tetraspanin 8)
- TSPYL5 (TSPY like 5)
- VCAN (versican)
- YWHAE (tyrosine 3-monooxygenase/tryptophan 5-monooxygenase activation protein epsilon)
- ZCCHC24 (zinc finger CCHC-type containing 24)

Gene set: BRD-K26104851_Nifuroxazide_PC3_24.0_h_10.0_um
